Gene list: CRCGN015_MCF10A_48H:C24
Species: Homo sapiens
Database: Harmonizome dataset Carcinogenome Chemical Perturbation Carcinogenicity Signatures
Description: vorinostat 1.11 um perturbation at 48 h in MCF10A (Carcinogenome)
Set type: small molecule perturbation
Association: gene-small molecule perturbation associations by differential expression of gene following small molecule perturbation
Measurement: gene expression by L1000 assay

Increased expression (874):
WIF1 MLLT11 NUCB2 HIF1A ABCD3 TIMM22 SOX2 SPANXA1 S100A4 BNIP3L SPANXB1 DUSP6 MOSPD3 SALL1 PRR7 SLC19A3 FAH UBE2L6 C4BPA CNOT3 PPP4C GRM3 PRCP APOC3 SERPINE1
AKR1C3 SULT2A1 ARL4C HSD17B2 APOB FKBP8 SOX3 CREG1 TNNT1 BEX3 ATP1B1 ID1 AKT2 TUBB2B MEP1B GABRA2 ALDOC NRGN FYN NECTIN3 CHRNA9 RORB CAMK4 USP27X AKR1C4
GNAI2 ADH1C GRN CBX4 PID1 DCX ZNF711 ADH1B TCFL5 UGT1A10 SERPINA5 RBBP9 PCDHB12 HNF4G AKR1C1 TMSB15B A1CF MAGEC1 EDC3 CRIP2 NXPH4 ATG2A UGT2B15 TMEM259 CSNK2B
PMM1 CYP4F2 NAALAD2 FRS3 LIFR VEGFA PSENEN F13B MYO16 DOCK4 PRAMEF13 GATA3 MSANTD3-TMEFF1 LIN7B U2AF2 CD101 SLC2A2 MSI1 CYP3A7-CYP3A51P MTTP WNT5A TTPA ABCB11 IL37 AADAC
HAO1 SIGLEC5 PACS1 ABCD2 ETNPPL ABHD8 PRAMEF12 NR5A2 MTSS2 SLC1A1 ZMAT5 AHSG KLHL25 KIF5C CDH9 SSX5 MINPP1 CDO1 RBP4 OTC NHLH1 TRHDE CDK5R2 CYP2C18 NRXN1
SLC5A1 CPB2 CCNK LRRTM2 STC1 DPYD TIMP2 SNN PDK4 IL33 NDST3 ANGPTL3 POU3F2 GSTA1 ELOB DCC GABRB1 UGT2B4 FZD8 CALCRL KLHDC3 C5AR2 ARHGAP9 ABLIM3 LCMT1
PRR3 CST5 NRCAM TRIM9 SYT1 VWA7 BAALC CSRNP3 CAPN5 DGUOK DPF1 EGF PDZD7 GUCY1A2 FCAR SCGN DLX4 SLC22A1 GRID2 IL1R1 VSIG2 MRTFB CCR3 MBL2 UGT1A8
GAP43 TNFRSF21 SNAI1 GRM7 ITGA1 TAF13 BCL2L1 CSN1S1 FOXG1 SAMD4B KIF21B SH3BP5 PAH GIPR ELOVL4 CPAMD8 MYCT1 ROBO1 ABCG5 PTPRR VASH2 IGFBP1 ABCB1 CBX2 LALBA
UGT2B10 TM6SF1 IL1RAPL1 ABCC9 PLAC1 SGCE MROH9 IL13RA2 ALDOB MARCHF3 TMEM158 LPA AGL PAMR1 BRINP1 MYF5 MDM4 SYN1 HOXD12 CORT AGTR1 SPI1 KLHL4 DHRS2 HMG20B
PON1 SYT13 ADH6 RAG2 PCSK1N MYH10 PCDHGA1 CCDC181 PLCH1 PADI4 FETUB CACNG2 LCT IL9 GJA9 CAMK1D TUBAL3 LRP1B MAPK7 HOXB8 SCN3A PPIAL4H PAPOLB OPN1MW3 PCDHB13
SERPINC1 GRIK4 BET1L CDC7 PFN2 AMBP SLC9A3 KMT2D OR2H1 SCN2A CDKN2D ADH1A NXF3 KNL1 FCN2 SLC38A4 NDP CCDC169-SOHLH2 SNTG2 NEFL ASIC4 PKIA ARRB2 RASL10A GJA5
HAT1 GNAT2 XDH OLAH GPER1 TKTL1 ZNF804A AIPL1 CIDEC XYLB TEF BAAT MBOAT7 CFHR3 ARMCX4 PCDHB3 EFNA2 SLC24A4 GPR39 CD8B KNG1 PNLIPRP2 NDUFAF5 ENPP1 ARSF
LRRC17 PTPN1 MLLT1 H2BC14 H4C7 HPR ATP6V0A1 PRKAA2 RUNDC3B TOM1L2 ZXDB PLA2G2F MMAB ANP32D AKAP4 PTPRC CBL TREH KCNJ4 ZNG1A MAGEA11 GPR63 ZNF80 METTL22 KLRG1
PIK3C2B GFRA2 ADRA1A UBTD1 ZNF549 HSF1 CYP2C9 PGR GNG4 NRXN2 JPH3 DRAP1 BRINP3 NELL2 TRIM49B KLK14 MAOB H1-0 AGTR2 PLEKHH3 INHBE MARCKS TMEM223 TLL2 NTN3
SCG3 SERPINA7 GJA1 HBE1 ACE HOOK3 APOA1 ZC4H2 MFGE8 CASS4 H2AZ2 ANKRD40CL APOF FRMPD4 ASTN1 SCN3B ASGR1 SH2B3 ADRA1B NME7 FCGR3B OTUD7B KCNMB4 ABCC2 RAPGEF4
EXOC6B BCKDK H2AP PAX7 GPR85 CPNE2 PEG10 FOXC2 SPATA31A3 POLD4 RPE65 CFAP43 LECT2 FAM131B PIK3C2G DTX3 SLC17A2 DLX5 CHST2 SH3GL3 CD200R1 APLP1 PRDM12 PGBD5 GPC3
MMP25 TNNI1 BCL9 CA3 NIT1 GCNT4 CNKSR3 PHAF1 CDH20 CCNH SERPINA1 SPICE1 GRIA3 KCNC4 TMSB15C BMP15 ADCYAP1 DIPK1A PTPRJ MYLK3 ADGRB2 GABRB2 PCDHA2 KPLCE STON1-GTF2A1L
GPATCH2L ELOA2 SRY SST RFPL1 FEZF2 KCNJ10 PRDM9 MGAM2 P2RX2 COLEC10 MTUS2 USP7 CDK5 ITIH2 PTPN21 BSN BMP10 ANKS1B SV2A CNTNAP2 FBXL12 VHL MAN1A1 FCN1
XYLT1 ATXN7L1 INHBC FGD1 ZNF157 ZNF385D CTNND2 DNAAF3 PCDHB8 POU3F4 PCDHB6 CFAP68 CYLC1 BRD3OS AFDN GLRA3 CA6 PREX2 C8A RAVER2 GASK1B AMELX SLC6A1 SMARCD3 PDE6H
DEFA5 MAMLD1 HTR1E RAD21L1 PLA2R1 MMP24 RAB5C TMOD2 AMOT FSCN2 ZNF132 CRHBP TFDP2 SYNDIG1 PODXL RGL4 FXYD7 TLX3 ARPP21 CD1E TAS2R8 FSCN1 RAPGEF1 MAGEB4 SUV39H1
NEU3 PDE6C GPR75 IL2 GTPBP10 CCR9 LMAN2 VIPR1 C8B OBP2B PITPNM3 IFT140 HMHB1 SBF1 ZNF816 ACR GSTA3 NTS LRRTM4 SEMG2 DCAF15 SYCP1 IMPG1 ATP1B4 TLR4
SLC5A2 RAG1 OR3A2 KCNJ13 RCVRN SLC6A9 ITIH1 MORC1 HHLA2 GABRR1 ST8SIA3 EPHA5 NEDD9 SLITRK2 CORO2B FSTL4 DPYSL2 KLRC4 ST3GAL5 PNMA3 PROX1 SLC17A4 PRAMEF26 ZNF674 TIGD6
OR12D3 ASCL2 HS3ST3A1 SUSD5 TLE4 PPARA SPSB1 TAGLN3 BAIAP3 MYF6 CUTA RPS6KA6 RASAL1 ORM2 CRYGB SPHK2 IL1RAPL2 SAPCD1 GP6 ZEB1 NES SEMG1 CYP4F11 SLC5A4 PCDHGA11
ADAMTS20 PXMP2 ABCB4 PTPRT CD5L ALDH6A1 SPAG4 NEIL3 ZNF324 MIMS2 KCNIP1 ATP6V1G2 C4BPB IFT70A SHBG RAB43 ZNF81 CNKSR2 CBR1 GPR6 PFKFB4 GPR162 REC8 LILRA5 IL4
MELTF LATS1 AQP4 CA5A PURG GALNT6 SPATA6L SLC17A7 POU3F3 EGR4 S100G DYRK1B MYL2 SPOCK3 NR2E1 CDON GNLY ZBTB16 SLCO1B1 EMILIN2 GABRA3 AASS PPIL6 TFPI GFM1
PPP1R3A FAM13C MYL1 CLDND1 GPR3 PI15 SPINT4 AMELY GALR1 TRPC5 EYA1 HIC1 TEX12 DGKB PRMT8 CNTN5 SNAP29 ATP8B3 PM20D1 NPAS1 NPVF GLRX MCF2L2 CRYGA ZFP36L2
GOLGA6B SIRT4 PSME1 ZNF407 PPP2R2B POFUT2 XPNPEP2 SH3BGRL3 ANKH OAZ2 MRPL37 SMR3A MKRN3 GSC2 KLRC3 GPR25 ZNF253 GYS2 SOX21 NEUROG2 SLC12A5 JUN SSTR1 KIAA0408 DYNLT3
ZNF248 CD8A CYP3A43 SSBP2 PPFIA4 GPR19 NKAIN1 IGFBP3 MAP1LC3C TRAIP RFX4 BCL3 SOX11 PTK2B ATP6V1E1 FAM90A1 TLL1 CCDC82 PCK1 BMP2 ZNF580 ENAH LMAN1 GPAA1 LOC124907012
ELMO1 GC LHX6 HTR1B AKR1D1 MAGEB3 HS3ST3B1 ETV5 ZBTB33 IFNA8 SLC11A1 CFHR5 GRPR CD1B FGFR4 FOXB1 ZNF821 ITGA5 IFNG LRAT SGPP2 HKDC1 NHLH2 ANKRD46 ADRA1D
PTPRN FOXRED2 MAPRE3 SLC10A1 KHDRBS2 TRPA1 CMKLR2 LAMB4 SH2D3C RBM42 CSNK1E GALK1 F2RL2 CTXND1 GNGT2 CNN3 CRX CDH18 SPO11 POU2F1 ALOXE3 LBX1 ST8SIA2 OPRD1 NAA11
RTL8C SHC3 EBLN2 DMBT1 CRMP1 HS6ST1 EPHB6 PSME3IP1 CIITA ADGB SH3GL2 SIGLEC6 SNTB2 PF4 KCNJ9 PNMA2 MTMR7 PLG ZFAND3 RGS11 SLC38A2 CSRP3 OR2H2 PDE11A RASA3
SPRYD7 TUBB4A GRIA1 MXD4 CD22 LILRB2 ATOH1 TRO FLT4 MAP4K4 TSSK1B ADTRP N4BP3 GCG DPYSL4 SCPEP1 OR7E24 TNP2 OSBPL7 GPR137 RAB31 PRKCA SIGLEC8 SUV39H2 MYT1L
SPAM1 KALRN IL25 NAMPT TBX10 GABRQ KANK3 ADARB2 PACSIN2 AJAP1 SYNPO2L RFX1 SOX30 ZNF343 CRYBB1 SENP7 SEMA4F SERTAD3 STMN3 PIGR POU6F2 YBX2 ORC3 TBX1 FBF1
KISS1 MMP26 PDE12 NSUN7 P2RX6 AFF3 NEU2 KIF24 PTPRD GPRC5B LGALS12 PAX1 FNBP1L CNTN6 AP3S1 ZPBP PAQR5 PTN MYEF2 THRB ADGRL1 LIN7A CYSLTR1 SRP54 CAPN9
GUCA2B DLL3 MSR1 LRRC19 OR2W1 GLP2R MMP27 JOSD1 NAB2 NXPE4 SYP G6PC1 HTR7 HTR2C SIX3 SPMAP2 PBOV1 ADISSP SOX1 KIFC1 ZKSCAN8 PLCL2 PCDH11X HRH3

Decreased expression (407):
ADI1, MSMO1, ANXA3, AVEN, PCBD1, ASCC3, ENOPH1, CASC3, ACOT9, HERC6, RXYLT1, SPAG7, ZZZ3, TMEM267, MTPAP, PDCL3, MAPK13, ANKRD10, MCM9, H2BC12, KEAP1, EIF2B5, FAM20B, TMED1, KAT5,
YARS2, HEATR1, TCERG1, DUSP14, CNDP2, SREK1, YRDC, PHF11, RCC1L, TRAF1, RNPEP, NMI, KANSL2, GTPBP8, DAZAP1, NSMAF, FIS1, STAT6, COQ2, BCL7B, ITGAE, ST14, UBXN8, TMEM87A, DMXL1,
PMF1-BGLAP, CEBPZ, NIP7, CLPX, GTPBP6, PPRC1, PLK2, PPP1R8, PRRG4, DNAJB14, C1QBP, RABGGTA, RBM28, MRPS2, POMK, ZNF593, WDR12, POLR3D, CCDC59, TTC27, SLC39A4, PILRB, MTR, CENPC, NOP14,
HEATR3, SEC31A, ATIC, PCCB, CLIP1, SNUPN, ZMYND11, MCRS1, NUDT15, CYP20A1, SRPRB, RPAP3, SUCLG2, TUBB6, GTF2H5, TIMM13, NUP54, ZNF761, MRPS15, CD320, IMP4, TNFRSF14, MAP3K6, PFKP, MRPS7,
VPS8, FBXO7, CTPS1, LRP10, TMEM185B, CARS2, PUF60, SH3YL1, MSRA, MAK16, STRADA, TARBP2, FPGS, CCNDBP1, HOXB7, FXN, S100A8, FLT3, TNIP1, MRPS27, ENDOG, HMGCS1, KCTD9, ETNK1, PTS,
FBXW4, TM9SF3, SMPD4, SCMH1, CLOCK, RAB25, CRTC3, PPM1G, HNRNPDL, SPAG1, ESRP1, ZBTB35, PSMD5, CDK7, ARGLU1, IPO4, TMED3, MGA, ISOC1, WDR43, KRT14, ASDURF, EMC6, CDC16, TPK1,
TRIP12, ATG9A, FBXL4, TICAM1, AKAP8, PPA2, EOGT, TBC1D1, CASP7, CERS2, DCPS, CAND1, UFC1, EIF4H, GALNT15, NAXD, PTPN13, DPP3, PTER, APH1B, DOLK, UTP25, UBXN6, DNAJC9, EIF4EBP3,
ENTR1, EIF4G1, HSPA4L, MAN2A2, LRIG3, FAIM, NDUFB2, CUL4A, B4GALT4, ABCE1, DUS1L, YTHDF2, LASP1, SYNGAP1, ENOSF1, GNL3, BAZ2B, TMEM184C, AFG3L2, LOC122539214, THNSL2, WSB2, ARPC3, VAMP8, RPS27L,
PUS1, MRPL15, KLHL27, EPCAM, RSAD1, H2BC4, MYO1D, PDHB, PSMG1, CMPK1, PISD, NDUFA1, DNM1L, MTX1, RNF14, MACROH2A2, FHIP2B, SH3D19, FUCA1, ZNF587B, NUP43, RUSC1, ALG9, RBM3, COQ4,
RPP25, ABCF3, SPOUT1, SKIC3, RBM6, YEATS4, C1GALT1C1, ACTG1, TBC1D3G, GOSR1, TLCD3A, H2AC19, PHF2, DLAT, PAFAH1B3, SNX5, USP21, KRT7, WDR82, LIPT1, PSMA3, RNF170, SREBF1, H2AC6, SPRR2B,
MTIF2, PAIP1, ERAP2, HACD1, PARP4, PPP1CB, PIGB, RAB4A, UPF3A, TMBIM4, HDLBP, YAP1, PER3, TFB1M, RIOX2, TMC6, CAPNS1, HEBP2, COX7A1, TAX1BP3, IBTK, ST20-MTHFS, TFB2M, PEBP1, ZDHHC18,
ACTL6A, USO1, PHLDA3, F13A1, MEMO1, NT5C2, PHACTR2, SET, RABIF, SNX11, SLC25A46, RSU1, ALDH1A3, ANAPC1, TARBP1, EIF3B, ZPR1, RETREG3, LTBR, FASTKD2, REPIN1, IVD, GPN1, CTPS2, NFKB1,
SDHD, DDX5, KLHL36, PPIE, ZNF783, SPRR3, EIF3I, MARCHF7, ITGAL, THG1L, DDX54, SACM1L, MRPL3, RAB11FIP1, RAI1, SPRR1B, ZNF451, MGST2, CYTH2, GRSF1, IARS2, TAF1D, HARS1, CNNM3, LBHD1,
MED17, ZRSR2, CNPPD1, RBFA, SMYD2, TMEM43, NAA35, SLC7A6, NNT, COL16A1, RNF220, ZNF76, TXNDC9, ELAC2, POGLUT1, CNOT9, ATF5, TTC31, TIMCC, HSPE1, MRPL58, RCE1, SULT2B1, INSIG1, COLGALT1,
BCLAF1, MVD, ASAH1, FAM174C, METTL1, PRKAG1, RUBCN, H2BC21, MTX2, ELMO3, MFN1, HSPA8, TJP1, HOXA7, ECHDC2, COPS4, SNX19, SLC35A5, KIF5B, YTHDF3, LDLRAP1, BNC2, VCP, PAK1IP1, GGNBP2,
KDSR, SH2D4A, RAD51C, CHUK, NUBP2, AZIN2, KMT5B, DCUN1D1, UFL1, TM7SF3, TOE1, BDH1, LRRC8E, NDUFAF4, EIF4E, MRS2, EBNA1BP2, CDC123, STK25, PDSS2, ZNF430, SYNGR2, EI24, ECHDC1, SUMF2,
DKC1, MRPL19, DERA, UPF3B, DNAJC13, HEXIM1, ELOVL6
